# CPC011 VCAP 6H-flucytosine-10.0

Organism: Homo sapiens
Source: Enrichr library LINCS L1000 Chem Pert
Set type: genes differentially expressed after treatment with a drug or compound
Resource: https://clue.io/

Up-regulated or higher (25):
- LSM14A (LSM14A mRNA processing body assembly factor)
- USP14 (ubiquitin specific peptidase 14)
- ATP11B (ATPase phospholipid transporting 11B (putative))
- IDUA (alpha-L-iduronidase)
- AMDHD2 (amidohydrolase domain containing 2)
- CLINT1 (clathrin interactor 1)
- CCDC144A (coiled-coil domain containing 144A)
- TRAPPC6A (trafficking protein particle complex subunit 6A)
- KRT5 (keratin 5)
- EEF1D (eukaryotic translation elongation factor 1 delta)
- DYNC1LI2 (dynein cytoplasmic 1 light intermediate chain 2)
- ATF7IP (activating transcription factor 7 interacting protein)
- LINC03124 (long independently transcribed non-coding RNA 3124)
- CALY (calcyon neuron specific vesicular protein)
- FBXO11 (F-box protein 11)
- UTP25 (UTP25 small subunit processome component)
- CPM (carboxypeptidase M)
- GPR161 (G protein-coupled receptor 161)
- CNTNAP2 (contactin associated protein 2)
- DDX31 (DEAD-box helicase 31)
- SORBS3 (sorbin and SH3 domain containing 3)
- LMO4 (LIM domain only 4)
- IL6ST (interleukin 6 cytokine family signal transducer)
- KIF15 (kinesin family member 15)
- RASGRF1 (Ras protein specific guanine nucleotide releasing factor 1)

Down-regulated or lower (22):
- ZNF148 (zinc finger protein 148)
- FKBP4 (FKBP prolyl isomerase 4)
- CHKB (choline kinase beta)
- CTNNA1 (catenin alpha 1)
- CDKN2D (cyclin dependent kinase inhibitor 2D)
- TENT4A (terminal nucleotidyltransferase 4A)
- ATP6V0C (ATPase H+ transporting V0 subunit c)
- DEFB1 (defensin beta 1)
- CCL5 (C-C motif chemokine ligand 5)
- SMNDC1 (survival motor neuron domain containing 1)
- GM2A (ganglioside GM2 activator)
- ASS1 (argininosuccinate synthase 1)
- LHX1 (LIM homeobox 1)
- CACNA1I (calcium voltage-gated channel subunit alpha1 I)
- PLCB3 (phospholipase C beta 3)
- AKR1A1 (aldo-keto reductase family 1 member A1)
- MTERF3 (mitochondrial transcription termination factor 3)
- LEPR (leptin receptor)
- ADM (adrenomedullin)
- AP2S1 (adaptor related protein complex 2 subunit sigma 1)
- AKT1 (AKT serine/threonine kinase 1)
- NPR2 (natriuretic peptide receptor 2)
